Organism: Homo sapiens
Source: Enrichr library RNAseq Automatic GEO Signatures Human
Set type: genes differentially expressed between conditions of a GEO RNA-seq study

Up-regulated or higher (250):
TXLNG, SH3TC1, SPCS3, IRF1, MFAP2, SGCE, SLC35B1, DMTN, ARHGAP39, TAP1, PPARG, EID2B, CSF2, SLC9B1, EIF5A2, MARCHF4, TMEM160, PUDP, PAMR1, ABO, FLII, SLC38A5, TNNT1, HSD17B2, RRP36,
SEMA7A, KRT13, RP11-298I3.5, CHST9, DYSF, EPB41L3, KCNG1, MAP1S, PLCXD2, HMGA1, HOXA1, BCAP31, MAP6, TMEM125, SOCS1, NECAB1, SEMA4D, DNAJC3, RPL23AP4, TMEM156, SURF1, GPX3, MRGPRX3, CD99, SLC15A2,
MOCOS, HSPA8, ATAD3B, GUK1, PLIN2, P2RX5, SPINT1, NUDC, TMEM250, MRPS2, METTL26, ZNF703, RALY, APOL1, ITGA4, PDK3, TLNRD1, KIF21B, CRAT, NOP56, LINC00680, PLXNA2, CLIC2, DDX3X, LY6K,
MAPK12, LRRC49, CYP2S1, DNAJA4, TMEM38B, NETO2, SMG1P2, STXBP2, PCDHAC2, HSPA5, PDXK, PAX9, RRN3P1, IRF7, MANF, CTAGE4, GSTM3, ST8SIA4, PEG10, ISG15, RP11-542C16.2, PCDHA1, UCK1, LCE3E, HLA-C,
SYK, UBXN6, AUP1, DNAJB11, IGFBP4, STBD1, HHEX, AL590235.1, RP11-277P12.6, G0S2, SELENOS, TRIML2, OGFR, FAXDC2, RPL12P16, CLMB, ANKRD29, ORAI1, ERP44, SLC16A9, MRPL54, SLC35E4, ODC1, FAM219A, CLDN23,
GPRC5A, CD200, SYAP1, POLR3K, SEMA3A, RILPL2, GBA1LP, CFH, FLYWCH2, ARL17A, BMS1P11, CPT1A, SLC24A3, RPS4X, ZNF518B, PRSS3, AKT1, DGAT2, CA5B, NDUFV3, PADI2, MTRNR2L3, LRRC59, EIF1AX, LRRC8C,
C19orf33, SLC16A3, CHST1, PLAAT4, HSD11B1, STX5, ALOX5, C19orf44, FPGS, PCDH7, DGCR5, BIK, POPDC1, PTPRK, TP53I11, XKR8, PYGO1, C1QL3, NLRP2, AIG1, CDK17, ATG101, PUS7, CA10, UBASH3B,
GATA3, ZNF670, PRH1-PRR4, PTGES3L-AARSD1, GULP1, FKRP, GIT1, GPR132, PPAN, MRPS12, SLC29A1, TNIP2, NDUFV2P1, EHF, TNFRSF10B, DDIT4L, NINJ1, TCEAL2, PGM3, LPXN, MGAT1, PNPLA4, ADAMTS1, SEMA6D, UGT2B7,
GNA12, LPCAT2, AFAP1L1, ISM1, PPP1R12C, KHDC1, GTF2H2, OR2A9P, OSR2, LMO2, SLC2A9, HSD17B3, XIAP, KRT7, FEZ1, FKBP2, PCDHA13, ZSCAN5A, ERO1B, SEC61A1, SSNA1, SLIT3, PITX1, SDF2L1, TAF6,
F8A1, BMP4, MFSD12, PABPC1L, CFAP251, PTTG1IP, CARINH, RUSC1, DRAP1, ZNF222, APOL2, NBPF8, DACH2, MELTF, DKK1, CTSH, SLC40A1, DYRK3, SLC52A2, LETM2, ZPLD1, CYTL1, DPP9, KRT18, IL15RA

Down-regulated or lower (250):
ABC7-42418200C9.1, ACAA2, ADAMTSL1, ADGRF4, ADH7, ADIRF, AKR1B10, ALDH1A1, ANGPTL7, AP1S2, BBOX1, BHLHE41, BLNK, C11orf96, C6orf141, CA12, CA2, CCDC152, CD109, CDK15, CFAP46, CFI, CLCA2, CLDN1, CLDN16,
CMTM8, COA5, COL12A1, CPA4, CPA6, CRYAB, CSRP2, CTSLP1, CTSV, CXCL14, CYB5A, CYP1A1, CYTH3, DAPL1, DDX3Y, DDX43, DHRS1, DKK3, DLX3, DMD, DMXL1, DPPA4, DPYD, DSC2, DSG1,
DSP, DUXAP9, DZIP1, ECHDC3, EDN1, EFCAB13, EFNB2, EGFL6, EIF1AY, EIF4A2, ERICH5, EVPL, F8A3, FABP5, FAM13C, FAM25A, FLRT3, FMN1, FRG1JP, FST, GABRB3, GALNT13, GCNT2, GJA1, GJA5,
GJB6, GPC6, GPM6A, GPR15LG, GPSM2, GRHL3, GSTA4, GTF2H2B, GUCY1B1, GYG2P1, HLA-G, HNMT, HOOK1, HOPX, HORMAD1, HR, HSPA2, ID2, IFFO2, IGSF3, IL36RN, ITGB8, ITM2B, KDM5D, KLK12,
KRABD1, KRT12, KRT14, KRT15, KRT23, KRT24, KRT6B, KRT6C, LAMA1, LEPR, LGALSL, LMCD1, LRRN1, LY6D, LYPD3, MAB21L1, MACC1, MACROD2, MAL2, MALL, MATN2, MCTP1, MDFIC, MEGF9, MEST,
MFAP5, MGARP, MGST1, MMP28, MMRN2, MOXD1, MTUS1, MTX3, MXRA5, MYH14, MYO16, MYO1B, MYO3B, NAMPTP1, NAV2, NDFIP2, NLGN4Y, NME5, NMU, NOP56P1, NPIPA5, NPIPB15, NQO1, NRN1, NTNG1,
OLFML2A, OVOL1, PALMD, PAPLN, PDE7A, PKIB, PLA2G4A, PLCB4, PLK2, POF1B, POGLUT3, PPP1R1C, PRKY, PSG2, PTGES, PTGS2, PTN, PTPRZ1, RAB30, RAET1L, RASSF9, RFTN1P1, RHOU, RND3, RORA,
RP1, RP11-159J3.1, RP11-96L14.7, RPL36A-HNRNPH2, RPL9P25, RPS23P8, RPS3AP6, RPS4Y1, SAMD3, SCEL, SEC16B, SERPINB1, SERPINB13, SERPINB5, SERPINB7, SESN3, SHANK2, SLC1A1, SLC2A3, SLC44A5, SLC7A8, SMIM11, SMIM3, SNX18, SOBP,
SPINK5, SPINK6, SPINK7, SRD5A3, SRPX, SSPN, ST6GALNAC5, STAG3L4, STEAP4, STK38L, SUB1, TCF7L2, TENT5B, TFAP2A, TKT, TLL2, TMEM117, TMEM200A, TMEM47, TMPRSS13, TMSB4Y, TMTC1, TRAC, TSC22D2, TSHZ2,
TUBB2A, TXLNGY, UGT1A8, ULBP2, UPK1B, UPK3BL1, USP9Y, UTY, VGLL3, VIT, VSNL1, VWDE, ZBTB8OSP2, ZFP57, ZFY, ZMYND12, ZMYND8, ZNF208, ZNF257, ZNF560, ZNF572, ZNF676, ZNF677, ZNF736P9Y, ZNF883

Set: Mrna Aniridia Limbal Epithelial GSE113008 1
Study: GSE113008
